Gene list: CPC005 MCF7 6H-liothyronine (l- isomer) sodium-10.0
Species: Homo sapiens
Database: Enrichr library LINCS L1000 Chem Pert
Set type: genes differentially expressed after treatment with a drug or compound
Resource: https://clue.io/

Up-regulated or higher (16):
GPD2 NSUN6 ZSWIM1 ZSCAN5A ZWILCH GNAT1 ALPG GP9 USP14 APOOL KLHL26 DNMT1 AMDHD2 DOCK6 KLHL20 MTCL1

Down-regulated or lower (12):
DOCK9, CASP10, GNG5, APOC4, BRCA2, KAT7, ASGR2, PRY, OPLAH, ZP2, ZNF839, PLXNA1
